Set: CRCGN013_HEPG2_24H:G01
Species: Homo sapiens
Database: Harmonizome dataset Carcinogenome Chemical Perturbation Carcinogenicity Signatures
Description: choline chloride 40.2 um perturbation at 24 h in HEPG2 (Carcinogenome)
Set type: small molecule perturbation
Association: gene-small molecule perturbation associations by differential expression of gene following small molecule perturbation
Measurement: gene expression by L1000 assay

Increased expression (23):
- CHMP6 (charged multivesicular body protein 6)
- RPL39L (ribosomal protein L39 like)
- ABCC5 (ATP binding cassette subfamily C member 5)
- ALDOC (aldolase, fructose-bisphosphate C)
- RPP38 (ribonuclease P/MRP subunit p38)
- CIAO3 (cytosolic iron-sulfur assembly component 3)
- CEP57 (centrosomal protein 57)
- HLA-DRA (major histocompatibility complex, class II, DR alpha)
- GPER1 (G protein-coupled estrogen receptor 1)
- TBP (TATA-box binding protein)
- RAB4A (RAB4A, member RAS oncogene family)
- RFNG (RFNG O-fucosylpeptide 3-beta-N-acetylglucosaminyltransferase)
- DIPK1A (divergent protein kinase domain 1A)
- TIAM1 (TIAM Rac1 associated GEF 1)
- TMEM135 (transmembrane protein 135)
- ANKRD49 (ankyrin repeat domain 49)
- WDTC1 (WD and tetratricopeptide repeats 1)
- VPS28 (VPS28 subunit of ESCRT-I)
- SULF1 (sulfatase 1)
- CENPX (centromere protein X)
- CYCS (cytochrome c, somatic)
- LYZ (lysozyme)
- GPATCH8 (G-patch domain containing 8)

Decreased expression (27):
LDHD, GNAS, ADI1, CCNB2, OXA1L, CNDP2, UGDH, MRPS2, FASTKD5, CCNB1, TLCD3A, CTNND1, TOR1A, TES, FAIM, CAB39, SLC7A5, LAMA5, TCTN1, HIVEP1, UBE3C, LY86, TJP2, TPCN1, ATP1A2,
HLA-DMA, KRT5
